CPC020 A549 6H-fludarabine-10.0
Homo sapiens, Enrichr library LINCS L1000 Chem Pert

Set type: genes differentially expressed after treatment with a drug or compound
Resource: https://clue.io/

Up-regulated or higher (44):
- NCR1 (natural cytotoxicity triggering receptor 1)
- NPY (neuropeptide Y)
- NPM1 (nucleophosmin 1)
- INPP5B (inositol polyphosphate-5-phosphatase B)
- WASHC3 (WASH complex subunit 3)
- ARID4B (AT-rich interaction domain 4B)
- ATP6V0A2 (ATPase H+ transporting V0 subunit a2)
- SNX7 (sorting nexin 7)
- SMC3 (structural maintenance of chromosomes 3)
- ASAP2 (ArfGAP with SH3 domain, ankyrin repeat and PH domain 2)
- ACTB (actin beta)
- C11orf71 (chromosome 11 open reading frame 71)
- PRCP (prolylcarboxypeptidase)
- INTS9 (integrator complex subunit 9)
- IDH2 (isocitrate dehydrogenase (NADP(+)) 2)
- ASF1A (anti-silencing function 1A histone chaperone)
- CCDC59 (coiled-coil domain containing 59)
- LILRB3 (leukocyte immunoglobulin like receptor B3)
- TM4SF1 (transmembrane 4 L six family member 1)
- CDT1 (chromatin licensing and DNA replication factor 1)
- MLX (MAX dimerization protein MLX)
- CRKL (CRK like proto-oncogene, adaptor protein)
- MARS1 (methionyl-tRNA synthetase 1)
- MSX1 (msh homeobox 1)
- BCAR3 (BCAR3 adaptor protein, NSP family member)
- KAT8 (lysine acetyltransferase 8)
- NOTCH2 (notch receptor 2)
- DERA (deoxyribose-phosphate aldolase)
- LSM14A (LSM14A mRNA processing body assembly factor)
- KCNA3 (potassium voltage-gated channel subfamily A member 3)
- HTR5A (5-hydroxytryptamine receptor 5A)
- GAPDH (glyceraldehyde-3-phosphate dehydrogenase)
- ADAP1 (ArfGAP with dual PH domains 1)
- SLC25A4 (solute carrier family 25 member 4)
- NPRL3 (NPR3 like, GATOR1 complex subunit)
- BTF3P11 (basic transcription factor 3 pseudogene 11)
- FBLN2 (fibulin 2)
- MLN (motilin)
- HSPG2 (heparan sulfate proteoglycan 2)
- TAF6 (TATA-box binding protein associated factor 6)
- PTMA (prothymosin alpha)
- NPHP4 (nephrocystin 4)
- BPESC1 (blepharophimosis, epicanthus inversus and ptosis candidate 1)
- PDE6G (phosphodiesterase 6G)

Down-regulated or lower (33):
ACTL8, ADCY2, AK2, AP1S1, ASGR2, ASMT, ATXN7L1, BCAT1, BIN1, BRCA2, CACNA1I, CASP10, CCDC22, CCL18, CDH2, CEACAM1, CHD7, CHL1, COL6A1, CSH1, DAP, DHDDS, EHD1, EPS8, FMO2,
FUBP1, GTF2E2, KAZALD1, NPBWR2, PSME4, PTPRF, RFC2, UBE3C
